Compound: mephentermine
Species: Homo sapiens
Database: DSigDB
Evidence: expression signature from Connectivity Map microarrays

Down in HL60 cells (41):
ABCF2, ALDH18A1, AMD1, ANTKMT, API5, BCL11A, CCDC86, CCNB1, CDC20, CDCA3, CDV3, CENPA, DDX19A, DPH2, ERLIN1, FKBP4, GRK6, HSPH1, IDE, KPNA1, LAMP5, MAT2A, MBTPS1, MFNG, MRPL12,
MRPS7, NOP16, PHB1, PLK1, PNO1, POLRMT, PSAT1, PSME3, RANGAP1, RIOX2, RRS1, SERPINB10, SLC35F6, STIP1, TSN, WDR77

Up in HL60 cells (70):
- ADM (adrenomedullin)
- ALDOC (aldolase, fructose-bisphosphate C)
- ATF3 (activating transcription factor 3)
- ATF5 (activating transcription factor 5)
- BCL2A1 (BCL2 related protein A1)
- BCL3 (BCL3 transcription coactivator)
- BCL6 (BCL6 transcription repressor)
- BHLHE40 (basic helix-loop-helix family member e40)
- BNIP3 (BCL2 interacting protein 3)
- BNIP3L (BCL2 interacting protein 3 like)
- C1orf54 (chromosome 1 open reading frame 54)
- CCL3 (C-C motif chemokine ligand 3)
- CCL3L1 (C-C motif chemokine ligand 3 like 1)
- CCL3L3 (C-C motif chemokine ligand 3 like 3)
- CD300A (CD300a molecule)
- CD69 (CD69 molecule)
- CDKN1A (cyclin dependent kinase inhibitor 1A)
- CEL (carboxyl ester lipase)
- CKB (creatine kinase B)
- CYTH4 (cytohesin 4)
- CYTIP (cytohesin 1 interacting protein)
- DUSP5 (dual specificity phosphatase 5)
- DUSP6 (dual specificity phosphatase 6)
- EGR1 (early growth response 1)
- EMP1 (epithelial membrane protein 1)
- ENO2 (enolase 2)
- EPAS1 (endothelial PAS domain protein 1)
- FCGR2B (Fc gamma receptor IIb)
- FILIP1L (filamin A interacting protein 1 like)
- FTH1 (ferritin heavy chain 1)
- GBP2 (guanylate binding protein 2)
- GPNMB (glycoprotein nmb)
- HCAR3 (hydroxycarboxylic acid receptor 3)
- HSPA6 (heat shock protein family A (Hsp70) member 6)
- IL10RA (interleukin 10 receptor subunit alpha)
- IL1B (interleukin 1 beta)
- IL1RN (interleukin 1 receptor antagonist)
- JUN (Jun proto-oncogene, AP-1 transcription factor subunit)
- LINC00273 (long independently transcribed non-coding RNA 273)
- MAFF (MAF bZIP transcription factor F)
- MAP1LC3B (microtubule associated protein 1 light chain 3 beta)
- NCF1 (neutrophil cytosolic factor 1)
- NCF1B (neutrophil cytosolic factor 1B (pseudogene))
- NCF1C (neutrophil cytosolic factor 1C (pseudogene))
- NCF2 (neutrophil cytosolic factor 2)
- NDRG1 (N-myc downstream regulated 1)
- NEDD9 (neural precursor cell expressed, developmentally down-regulated 9)
- NFIL3 (nuclear factor, interleukin 3 regulated)
- P4HA1 (prolyl 4-hydroxylase subunit alpha 1)
- PLIN2 (perilipin 2)
- PLOD2 (procollagen-lysine,2-oxoglutarate 5-dioxygenase 2)
- PPARD (peroxisome proliferator activated receptor delta)
- PTGS1 (prostaglandin-endoperoxide synthase 1)
- PTGS2 (prostaglandin-endoperoxide synthase 2)
- RCBTB2 (RCC1 and BTB domain containing protein 2)
- RGS1 (regulator of G protein signaling 1)
- RGS2 (regulator of G protein signaling 2)
- SAT1 (spermidine/spermine N1-acetyltransferase 1)
- SLC2A14 (solute carrier family 2 member 14)
- SLC2A3 (solute carrier family 2 member 3)
- SLC2A5 (solute carrier family 2 member 5)
- SLC6A10P (solute carrier family 6 member 10, pseudogene)
- SLC6A8 (solute carrier family 6 member 8)
- SP140L (SP140 like nuclear body protein)
- STXBP1 (syntaxin binding protein 1)
- TBC1D30 (TBC1 domain family member 30)
- TCF7L2 (transcription factor 7 like 2)
- TMEM45A (transmembrane protein 45A)
- TREM1 (triggering receptor expressed on myeloid cells 1)
- ZNF395 (zinc finger protein 395)

Up in MCF7 cells (8):
IFI27, IFI6, IFIT1, IFITM1, IRF9, ISG15, OAS1, OAS3
